Gene list: CPC001 HCC515 24H-ag 592-10.0
Species: Homo sapiens
Database: Enrichr library LINCS L1000 Chem Pert
Set type: genes differentially expressed after treatment with a drug or compound
Resource: https://clue.io/

Up-regulated or higher (104):
ABCA1, ABI2, ACTG1, ADCY2, ADCYAP1, AKR1A1, ALG12, ALOX5AP, AP2S1, APBA3, APOBEC3A, APOBEC3B, APOF, ARHGEF3, ASRGL1, ATP2B1, ATP6V0E1, BET1, C11ORF48, C2CD5, C5, CACNA1D, CAV2, CBLL1, CCDC30,
CCKAR, CCL25, CCR9, CD4, CDH3, CDHR1, CDK5R1, CEP76, CFH, CHN2, CPD, CRBN, CREB1, CROCCP3, CWC25, CYP1A2, CYP2E1, CYP2W1, DCAF10, DDB1, DEFB1, DNAH9, DNMT3L, EDEM3, EEF1D,
EI24, EMCN, ERLIN1, ERVMER34-1, ESR1, EZH1, FAM149B1, FGFR4, FTSJ1, GRID2, HLA-C, HLF, HSD17B11, HSPA13, HTR5A, IGF1R, IGHM, INF2, ITGA4, JPT2, JUN, LCN2, MAGOHB, MNAT1, MVB12B,
NPC1, NPR1, OR2B2, OSBPL7, PDLIM4, PGM5, PHKB, PHKG2, PKP3, PMM2, POLD4, PPARG, PRAF2, PTK2B, PTP4A2, PTPRF, RIPOR1, RTN3, STX1A, STXBP2, SYNGR3, SYTL2, TAF6, TAX1BP1, TBC1D1,
TGM2, TRIM13, UBQLN2, VWA7

Down-regulated or lower (111):
- ADAM3A (ADAM metallopeptidase domain 3A (pseudogene))
- ADCK2 (aarF domain containing kinase 2)
- ADGRA2 (adhesion G protein-coupled receptor A2)
- ADGRE3 (adhesion G protein-coupled receptor E3)
- AKR1C1 (aldo-keto reductase family 1 member C1)
- AKTIP (AKT interacting protein)
- ALAD (aminolevulinate dehydratase)
- ALOX12 (arachidonate 12-lipoxygenase, 12S type)
- ALOX12B (arachidonate 12-lipoxygenase, 12R type)
- ALOX5 (arachidonate 5-lipoxygenase)
- AMD1 (adenosylmethionine decarboxylase 1)
- AMH (anti-Mullerian hormone)
- ANKRD36BP2 (ankyrin repeat domain 36B pseudogene 2)
- ANXA2 (annexin A2)
- APAF1 (apoptotic peptidase activating factor 1)
- APC2 (APC regulator of Wnt signaling pathway 2)
- APOA1 (apolipoprotein A1)
- ARHGAP15 (Rho GTPase activating protein 15)
- ARHGAP35 (Rho GTPase activating protein 35)
- ARHGEF2 (Rho/Rac guanine nucleotide exchange factor 2)
- ARL1 (ARF like GTPase 1)
- ARMC8 (armadillo repeat containing 8)
- ARPC2 (actin related protein 2/3 complex subunit 2)
- ARPP19 (cAMP regulated phosphoprotein 19)
- ASAH1 (N-acylsphingosine amidohydrolase 1)
- ASB8 (ankyrin repeat and SOCS box containing 8)
- ATP6V0A1 (ATPase H+ transporting V0 subunit a1)
- ATP6V1D (ATPase H+ transporting V1 subunit D)
- ATP8B4 (ATPase phospholipid transporting 8B4 (putative))
- ATXN7L1 (ataxin 7 like 1)
- AZI2 (5-azacytidine induced 2)
- BABAM2 (BRISC and BRCA1 A complex member 2)
- BCL6 (BCL6 transcription repressor)
- BGN (biglycan)
- BRAP (BRCA1 associated protein)
- C7 (complement C7)
- CACNG1 (calcium voltage-gated channel auxiliary subunit gamma 1)
- CADM4 (cell adhesion molecule 4)
- CALR (calreticulin)
- CASP3 (caspase 3)
- CCHCR1 (coiled-coil alpha-helical rod protein 1)
- CD47 (CD47 molecule)
- CDC42EP3 (CDC42 effector protein 3)
- CDHR5 (cadherin related family member 5)
- CDK16 (cyclin dependent kinase 16)
- CDK2 (cyclin dependent kinase 2)
- CHRNA4 (cholinergic receptor nicotinic alpha 4 subunit)
- CHST3 (carbohydrate sulfotransferase 3)
- CIAO3 (cytosolic iron-sulfur assembly component 3)
- CIB2 (calcium and integrin binding family member 2)
- CLDN11 (claudin 11)
- CLTC (clathrin heavy chain)
- CLTCL1 (clathrin heavy chain like 1)
- CNN3 (calponin 3)
- CNOT4 (CCR4-NOT transcription complex subunit 4)
- COX5B (cytochrome c oxidase subunit 5B)
- CRISP3 (cysteine rich secretory protein 3)
- CRK (CRK proto-oncogene, adaptor protein)
- CYP1A1 (cytochrome P450 family 1 subfamily A member 1)
- DCAKD (dephospho-CoA kinase domain containing)
- DEGS1 (delta 4-desaturase, sphingolipid 1)
- DNAH6 (dynein axonemal heavy chain 6)
- DNAJC1 (DnaJ heat shock protein family (Hsp40) member C1)
- DNAJC4 (DnaJ heat shock protein family (Hsp40) member C4)
- DNAJC9 (DnaJ heat shock protein family (Hsp40) member C9)
- DPYD (dihydropyrimidine dehydrogenase)
- DUSP3 (dual specificity phosphatase 3)
- EED (embryonic ectoderm development)
- EGFR (epidermal growth factor receptor)
- EIF4EBP1 (eukaryotic translation initiation factor 4E binding protein 1)
- ELMO1 (engulfment and cell motility 1)
- FAM13A (family with sequence similarity 13 member A)
- FBXW4P1 (F-box and WD repeat domain containing 4 pseudogene 1)
- FERMT2 (FERM domain containing kindlin 2)
- FOLH1 (folate hydrolase 1)
- GABRG2 (gamma-aminobutyric acid type A receptor subunit gamma2)
- GADD45A (growth arrest and DNA damage inducible alpha)
- GFI1B (growth factor independent 1B transcriptional repressor)
- GM2A (ganglioside GM2 activator)
- GNAS (GNAS complex locus)
- GPD2 (glycerol-3-phosphate dehydrogenase 2)
- GPX7 (glutathione peroxidase 7)
- GUCY1A2 (guanylate cyclase 1 soluble subunit alpha 2)
- H2AC4 (H2A clustered histone 4)
- H2AC6 (H2A clustered histone 6)
- HPCA (hippocalcin)
- HROB (homologous recombination factor with OB-fold)
- IARS2 (isoleucyl-tRNA synthetase 2, mitochondrial)
- IKBKE (inhibitor of nuclear factor kappa B kinase subunit epsilon)
- JMJD6 (jumonji domain containing 6, arginine demethylase and lysine hydroxylase)
- KDELR2 (KDEL endoplasmic reticulum protein retention receptor 2)
- MACF1 (microtubule actin crosslinking factor 1)
- NENF (neudesin neurotrophic factor)
- NFX1 (nuclear transcription factor, X-box binding 1)
- NOP14-AS1 (NOP14 antisense RNA 1)
- NRP1 (neuropilin 1)
- OXCT1 (3-oxoacid CoA-transferase 1)
- POP4 (POP4 ribonuclease P/MRP subunit)
- PSMG1 (proteasome assembly chaperone 1)
- PTPRC (protein tyrosine phosphatase receptor type C)
- PVR (PVR cell adhesion molecule)
- RETREG2 (reticulophagy regulator family member 2)
- RPL39L (ribosomal protein L39 like)
- SACK1E (scaffolding CK1 anchoring protein E)
- SPAG7 (sperm associated antigen 7)
- STAT5B (signal transducer and activator of transcription 5B)
- TIMM17B (translocase of inner mitochondrial membrane 17B)
- TRAM2 (translocation associated membrane protein 2)
- XBP1 (X-box binding protein 1)
- ZNF862 (zinc finger protein 862)
- ZNF91 (zinc finger protein 91)
